Polycomb Bmi1 Invasive Chemoresistance GSE71890 1
Homo sapiens, Enrichr library RNAseq Automatic GEO Signatures Human

Study: GSE71890
Set type: genes differentially expressed between conditions of a GEO RNA-seq study

Up-regulated or higher (250):
AC011043.1, TRIB2, ZC3H7A, CDK6, ATP10B, MACIR, PCLO, JAKMIP2, TRPM8, NRN1, VGLL4, ANO4, DTNA, ANKRD28, DMRT2, XYLB, TMTC2, TNC, TRIM9, KDR, GJB1, ACAT2, IL6R, MSANTD3, GSN,
RP11-313J2.1, NEFL, WDR72, TBC1D14, SERTAD4, PPFIBP1, CIDEC, FCRLA, CITED2, CHORDC1, NUDT15, MBIP, GPNMB, GRAMD2B, TFRC, CREM, EPHA3, YTHDF2, PARP11, NPAS2, PTPRJ, EYA1, BEX4, ZNF518A, ZMYM5,
C10orf90, ST8SIA4, HMGN5, ITPRID2, THUMPD2, ANKEF1, SLC24A3, CCDC112, STAMBPL1, NAP1L2, TMEM170B, TMEM255A, TRIM51, GDE1, FH, ARID2, PDGFD, TTBK2, CHAC2, CHKA, DDIT3, KLF15, HACL1, ZNF706, RP11-745O10.4,
B3GNT7, ATP6V0A4, PDE3A, THEM4, ZNF607, PRMT2, SNAPC1, RPL39P5, TRIM36, FBXL7, SLC26A4, AMACR, POU3F2, ST3GAL4, ZNF208, PHLDB2, IL24, B4GALT6, TCN1, MGAM2, FOXD3, MEF2C, NR2F2, GALNT13, AZGP1,
NBPF12, GNAS, LIN28B, DNAH9, MOCOS, SLC25A13, ARHGAP18, IGF2BP1, FTL, NAP1L3, DHRS2, BTBD3, RBM11, LARP1B, ZNF274, TEC, AMOT, VWA5A, DDX52, TMEM131, CDS2, MICAL3, ZNF875, ZBTB38, KHDRBS3,
PLAG1, ME1, MAGED2, RGS16, ZBED3, RNF125, SPRR2D, ISOC1, MOSMO, ZNF217, ID4, ZNF91, VCAN, SLC1A3, PCNX4, STX3, BP-21264C1.1, MEX3C, SH3TC2, SLC7A11, SLC35F1, ZNF568, NEO1, POPDC3, ROCK2,
FIGN, ADGRV1, PLEKHB1, HBE1, CCNJ, FXYD3, CDC42EP3, FABP7, ADAM23, HKDC1, ABCC2, ASF1A, CYP1A1, PPP2R1B, AMIGO2, SOX2, TIGAR, ITGA9, TBCE, REV3L, ERO1B, CMTM7, TMEM178B, EPDR1, DUSP10,
SIK2, FMN1, PPM1H, CTSZ, NCKAP5, PDP1, TPK1, ARMCX3, PIR, HMGA2, PPP1R15A, PGK1, SORBS2, TGFA, RADX, PTPRO, KCNJ2, ENC1, GCNT1, ZNF283, FAM13B, HMGN3, SIRPB1, BEX2, STX7,
SCARA5, SAMD9L, SNTB2, WASF3, ROPN1L, ROBO2, MAML3, STK10, PHIP, VPS13A, FTH1, FREM1, SLC24A2, ARPP21, ERBB3, TAC1, SLC26A2, SUDS3, RXRG, SLC18B1, RAB27B, LYZ, PRELID3B, GNE, TCEAL8,
CALB2, ITIH6, CTNNB1, SNRPN, ADI1, GALNT2, ZNF257, KLF3, KMT2E, RABGGTB, H4C14, SC5D, STK40, POU2F1, CACNA1E, RBMS3, CEMIP2, SVIP, PAIP2B, CNTRL, RAB3IP, BMP8B, CCDC181, SMOC1, TOR4A

Down-regulated or lower (250):
SYNJ2, ATP10A, CD82, CORO2B, TUBB4A, SEL1L3, EPAS1, ABI3BP, COLEC12, NPTXR, ATP1A3, SORCS1, CCDC88C, MRPS6, CXCL1, SCARA3, TBC1D30, CRABP2, MCF2L, EEF1A2, TLE3, PTPRU, MICAL2, NRCAM, CDC42EP1,
LMX1B, NSG1, ALX4, DMKN, CEMIP, SAMD11, OSMR, TIMP1, BMI1P1, IGFBP3, STMN3, IGFBP5, AKR1C2, MEGF6, NES, NKD1, BGN, INHBA, UNC13A, NXN, LRRC8C, EPB41L4B, FLI1, RAB3B, COL15A1,
COL13A1, CYB5R2, SHISAL1, HLA-B, CPNE2, PDZRN3, TLE2, SSTR5, TRABD2A, LAD1, HTRA1, FBLN1, SLC20A1, KIF1A, EMILIN3, MGLL, COL18A1, NTNG2, PIANP, COL5A1, IGFBP7, NUP210, ID3, TF, TSPAN18,
CLU, RTN4RL2, PCSK6, NEURL1B, ABLIM1, GATA2, STEAP3, CRLF1, ATP2B2, SPARC, EGR3, SECTM1, STC1, FSTL1, ENPP2, APLP2, TNFRSF11A, SORCS2, IGF2, PMEPA1, A2M, PLAT, CD55, SDC2, LBH,
ITGA11, FGFRL1, KCNC4, DKK1, WWC1, SGMS2, RASD2, CYP26B1, MYRF, CAPS, GPRC5C, VIT, SLC14A1, TMEM59L, ITGA7, SEMA3A, ADAMTS7, RAB11FIP4, THSD4, VAT1L, MYO10, SIPA1L2, CEBPA, MYO1D, ST8SIA5,
GRAMD1B, MAST1, FAM20C, EMP1, ACAN, MLC1, TGFBI, LMO7, MGP, APLP1, PTGS1, SUSD5, CPE, RHOU, DCHS1, PROCR, ELAVL2, FGFR1, PTGES, TNS1, PXDN, BCAM, RYR1, BCORL1, BEND4,
BMP7, KCNK6, MEGF11, SOX8, NNMT, NFASC, PALM, NPTX2, FHL1, TMEM158, FN1, EPHB2, BARX1, ID1, GLUL, FOXC2, COL8A2, TIMP3, PODXL2, GFPT2, NTSR1, TRABD2B, PDLIM1, CACNA1H, PDE2A,
EFEMP1, C14orf132, NAV2, LAMC3, MAOB, PLPP4, PRRX2, APOD, CXCL8, C1QL1, TCF7, ADD2, TP53I11, SEPTIN3, SLC29A4, IL2RB, DUSP9, GATA5, FAM20A, PIEZO2, ELFN2, TRPA1, MEGF10, CDCP1, LINGO1,
CAMK2N1, FXYD6, CTSH, LMTK1, CHST2, GAL, PLK2, PCSK5, TOX2, KIAA0040, WNK2, GAS6, TPM1, DAAM2, ADAMTSL4, KCNN1, ANKH, PODXL, OBSCN, B3GAT1, DIRAS1, ADAM11, HAPLN1, RCN3, CXCL16,
JAG2, TGFBR2, TFAP2B, PARM1, PDZD4, CRMP1, CEACAM1, SYT7, HTRA3, FOXF1, EDIL3, NOVA2, CA12, JUP, FLT1, B4GALNT3, FST, KLHL29, SNED1, DKK3, SLC12A7, COMMD3-BMI1, ACE, RAB31, COL5A2
